Gene set: Citalopram-90 mg/kg in Corn Oil-Rat-Heart-3d
Species: Rattus norvegicus
Database: Enrichr library DrugMatrix
Set type: genes differentially expressed in rat or human cells and tissues after a compound
Resource: https://ntp.niehs.nih.gov/drugmatrix/

Up-regulated or higher (343):
Dek, Ldhal1, Eef1b2, Tceal8, Tram1, Cdv3l1, Atp5f1d, Postn, Suclg1, Klhl41, Guk1, Ube2b, Mfap5, Degs1, Tmod1, Aldh3a2, Pklr, Pnpla2, Rab28, Churc1, Acta1, Vdac3, Pdia3, Prkd3, Kcnj8,
Calm3, Wsb2, Manf, Ndfip1, Nfe2l2, Rpl12, Dnpep, Cycs, Rps8, Fhl2, Nnt, Col1a1, Rapgef5, Fitm2, Rpl6, Selenop, Cd63, Rnasek, Ucp1, Itga8, Dcn, Lrrfip2, Pkig, Sulf2, Plcg1,
Btbd1, Id3, Hprt1, Rpsa, Cox7a2l, Sdf4, Cpd, Ccn3, Snrpel1, Hipk1, Pacc1, Hspb8, Sypl1, Ckm, Cnn1, Acads, Nrep, Ptgr2, Macrod1, Srsf11, Tspan3, Lamp2, Nr1d2, Myadm, Hsbp1,
Ccdc80, Txn1, Dnajc9, Nrbp2, Herpud1, Usp14, Cnn3, Mgp, Sh2b1, Nek9, Atp5pb, Zfp36l1, Cops6, Rps20, Tnni3, Phb2, Dstn, Asah1, RGD1561181, Col5a1, Rab6a, Rpl39, Mrps35, Dynll1, Flna,
Nit1, Pik3ip1, Fundc1, Hrc, Abi3bp, Cd48, Sln, Smap2, Atp1b1, Ltbp4, Rpl23, Rpl10, Ip6k1, Sdhd, Rpl10a, Tbca, Lzts2, Cox7b, P4hb, Hspa5, Mrfap1, S100a16, Psme2, Mrps14, Atp5f1c,
Rps11, Cidea, Ndufa5, Dgat2, Bckdhb, Npc2, Dpp7, Tagln, Bcas2, Pxmp2, Gspt1, Zeb1, Canx, Zfand6, Fth1, Plekhg5, Adamtsl4, Dab2ip, Cmtr1, Csrp1, Lmcd1, Lamp1, Agl, Snx33, Anxa1,
Mau2, Sparcl1, Tmem147, Bgn, Immt, Mpc1, Tbc1d2b, Spink8, Ezr, Swi5, Hnrnpa1, Rraga, Retsat, Nid2, Rps3a, Commd8, Fbln5, Ube2g2, Tsc22d1, Scp2, Dnaja2, Clu, Slc2a4, Sccpdh, Mybpc3,
Col2a1, Ppp2ca, Atp1b3, Arf4, Ptpn11, Atp5mc2, Ccni, Acsl1, Timp2, Stmn1, Sub1, Rps15, Cstb, Bhlhe41, Tubb4b, Psmc1, Lgals3bp, Pecam1, Gbe1, Tsen34, Ccdc47, Nme2, Napa, Arl1, Echs1,
Rps6, Esd, Pgk1, Psma4, Ptgis, Aoc3, Acot13, Bsg, Gadd45a, Selenow, Bri3, Nedd4, Use1, Laptm4b, Ssr2, Pfdn5, Lrrfip1, Akr1c14, Loxl1, Myl3, Rab5if, Anxa5, Tpm4, Pan3, Fbxo9,
Ehd2, Tagln2, Selenof, Nap1l4, Fbh1, Plekhb2, Tmod3, Gja1, Arl6ip5, Tpt1, Prdx1, Arl8b, Cox8b, Phlda3, Prdx2, Ppp1r9b, Amfr, Xpo7, Myh11, Decr1, Ap1s2, Mfge8, Gstp1, Mgmt, Hmgn1,
LOC685548, Vdac2, Ccz1, Hnrnpk, Anapc5, Akr1a1, Ppm1b, Usp28, Adam10, Rack1, Cavin3, Col4a1, Inpp5a, Nudt4, Kiaa1191, Actn2, Akr1b1, Igfbp5, Sesn1, Cisd1, Fam76a, Rnf10, Rab11b, Ilk, Copb2,
Pgm5, Itgb1, Pcolce, Ndufb10, Ybx3, Cxxc5, Ehd4, Pmp22, Mrps16, Sec11a, Nexn, Cd74, Eef1g, Sparc, Hspe1, Cavin1, Mlip, Snrpb, Vim, Rbm39, Tpm2, Ca3, Csrp3, Wls, Eln,
LOC100910973, C1qbp, Emc10, Ldha, Calm2, Rere, Sod2, Ackr3, Ptp4a3, Ibsp, Psma5, Memo1, Rock2, Mrps7, Ndufa10l1, Ece1, Oaf, Ctsd, Prkag2, Psmd6, Ppp2r1b, Acaa2, Adgre5, Gdi2, Psma1,
Shisa5, Ivns1abp, Vkorc1, Fhl1, Itga7, Rps19, Mfn2, Ddi2, Txndc15, Gask1b, Pcbp1, Tardbp, RT1-Da, Tmed2, Nudt21, Col14a1, Washc3, Cipc

Down-regulated or lower (256):
Abcc1, Abra, Acadl, Acadm, Ada, Adamts1, Adora3, Auh, Ahdc1, Akt2, Alas1, Alpk3, Anpep, Apoa1, Araf, Arhgap21, Arid2, Atf3, Atp5f1a, Atp5mc3, Atp5mf, Baat, Babam2, Bag2, Banf1,
Bmal1, Bola3, Btg2, Bzw2, C19h1orf198, C20h6orf136, Capn15, Card19, Cavin2, Ccng1, Cd36, Cdc5l, Cdh17, Cdkn1a, Cep85, Cfl1, Chkb, Chst10, Cisd3, Commd9, Cops4, Cops9, Coq10a, Coq3, Coq7,
Cox10, Cox14, Cox17, Cox5a, Cox6a2, Crat, Cryab, Csde1, Ddit4l, Ddx24, Depp1, Desi2, Dhrs11, Dmac1, Dsp, Dusp2, Dync1i2, Dyrk2, Egln1, Etfb, Fabp1, Fabp2, Fam111a, Fars2, Fat1,
Fos, Furin, G0s2, Gars1, Gclm, Gfm1, Ghdc, Glod5, Gsta2, Hadh, Hadhb, Hand1, Hccs, HIAT1, Hikeshi, Hipk2, Hk1, Hmga2, Hopx, Hrg, Hspa8, Hspb6, Htra3, Idh3g, Inha,
Inhbe, Irf2bpl, Isg20l1, Isyna1, Itgb1bp2, Jun, Kcna2, Kcnk3, Kcnt1, Kgd4, Klf4, Kmt5a, Kti12, Lamtor1, Ldb3, Ldhb, Lgals1, Lmod2, LOC690109, Lrpprc, Luc7l2, Lypla1, Mag, Man1c1, Marchf6,
Mavs, Mcee, Mcrip2, Mdh2, Med1, Mef2a, Mfn1, Mgat3, Mphosph8, Mpp1, Mrpl15, Mrpl16, Mrpl18, Mrpl28, Mrps27, Msl2, Mylk3, Ndrg4, Ndufa3, Ndufaf8, Ndufb11, Ndufb8, Ndufs2, Ndufv2, Nfib,
Nlgn2, Nptxr, Obscn, Otud4, Pabir1, Pacsin2, Palm2akap2, Park7, Pccb, Pcmtd2, Pdk4, Pecr, Penk, Perp, Pgap6, Phlda1, Phospho1, Pkp2, Pla2g5, Plbd2, Plec, Plekhf1, Plpp3, Plxnb1, Pmvk,
Pnrc1, Podxl, Popdc2, Ppargc1a, Ppp1r3c, Prap1, Psmb7, Psmc2, Psmd11, Psmd2, Psmd4, Psme1, Pyroxd2, Qki, Rbbp7, Rbms2, Rbpms2, Retreg1, Rexo2, Rnase4, Rpl29, Rpl35a, Rps10, Rps17, Rrad,
Rrp7a, Rtl8a, Rxrg, S100a1, Samm50, Sars1, Schip1, Scn4a, Scn7a, Sdhb, Sert1, Sgcb, Sh3bgr, Slc25a3, Slc38a2, Slc4a1ap, Smad5, Smpd1, Sod1, Sorbs1, Srsf5, St3gal5, Stard7, Stmp1, Tacr1,
Tcea3, Tcf4, Tfrc, Timp4, Tle5, Tln2, Tmem134, Tmem256, Tmem38a, Tnfsf12, Tnks2, Tns1, Tob2, Tpm1, Tppp3, Trim72, Tsc22d4, Ttn, Txlnb, Txnip, Ubqln1, Ucp2, Uqcrc2, Uqcrh, Usf2,
Vps51, Wdr83os, Ybx1, Ywhah, Zfp219, Zfp36
